Gene list: Perturb_2115_KD_SF3B5_SRP268983
Species: Homo sapiens
Database: Harmonizome dataset PerturbAtlas Signatures of Differentially Expressed Genes for Gene Perturbations
Description: KD perturbation targeting SF3B5 in bone osteosarcoma epithelial cells U2OS cell line (Study accession: SRP268983) (PerturbAtlas)
Set type: gene perturbation
Association: gene-gene perturbation associations by differential expression of gene A following perturbation of gene B
Measurement: gene expression by RNA-seq

Increased expression (3):
FCMR, NKIRAS1, COXFA4L2

Decreased expression (3):
- LOC122455342 (testis-specific serine/proline-rich protein)
- PHC1 (polyhomeotic homolog 1)
- YIPF2 (Yip1 domain family member 2)
